Gene set: TAK-733_CFPAC-1
Species: Homo sapiens
Database: Harmonizome dataset Tahoe Therapeutics Tahoe 100M Perturbation Atlas
Description: TAK-733 perturbation in CFPAC-1 cell line (Tahoe Therapeutics)
Set type: drug perturbation
Association: gene-drug perturbation associations by differential expression of gene following drug perturbation
Measurement: gene expression by RNA-seq

Increased expression (100):
APOL1 ASPH MYH9 SMAD3 SPTBN1 FNDC3B NDRG1 HSP90B1 B2M APP KRT19 LAMC2 APLP2 ARHGAP26 IGFBP3 ITGB1 EFNA5 PLEC TGM2 VEGFA TNIP1 AKAP12 LPP HSP90AA1 LAMB3
ENO1 RNF213 DCBLD2 RAD51B HLA-B CP MAML2 LAMA4 TMSB4X MYOF HUWE1 MX1 SPATS2L HSP90AB1 HPCAL1 MACF1 MMP7 TRIO ITGA2 MAP4K4 LCN2 ANKRD11 NAMPT PFKFB3 PLAU
BACE2 ANXA2 STAT1 TOP2A APOL2 PARP14 AHNAK2 EEF2 CANX FUT8 PITPNC1 STC2 DOCK5 CMIP AGAP1 KIAA1217 SEMA4B HNRNPA1 HDAC9 ERO1A GALNT2 ADAM28 AHNAK SAMD4A IFI27
RUNX1 PABPC1 HIVEP2 ERRFI1 LOC112694756 GBE1 SFTPA2 SEPTIN9 HIF1A GRB10 LMNA RNASET2 STAT3 EIF2AK2 IFIT3 ALCAM IRAK3 RPL23 TFPI ATXN1 ANXA4 PGK1 HNRNPA2B1 CD44 WWTR1

Decreased expression (100):
- CD55 (CD55 molecule (Cromer blood group))
- SPAG9 (sperm associated antigen 9)
- TSC22D2 (TSC22 domain family member 2)
- FTH1 (ferritin heavy chain 1)
- TMSB10 (thymosin beta 10)
- RTN4 (reticulon 4)
- MCU (mitochondrial calcium uniporter)
- AKAP9 (A-kinase anchoring protein 9)
- RAPGEF2 (Rap guanine nucleotide exchange factor 2)
- YTHDC1 (YTH N6-methyladenosine RNA binding protein C1)
- ABI1 (abl interactor 1)
- PTPN12 (protein tyrosine phosphatase non-receptor type 12)
- FBXL20 (F-box and leucine rich repeat protein 20)
- FHIP1A (FHF complex subunit HOOK interacting protein 1A)
- CCNL1 (cyclin L1)
- POTEF (POTE ankyrin domain family member F)
- CD2AP (CD2 associated protein)
- MT1X (metallothionein 1X)
- VMP1 (vacuole membrane protein 1)
- GAREM1 (GRB2 associated regulator of MAPK1 subtype 1)
- STRN3 (striatin 3)
- NPEPPS (aminopeptidase puromycin sensitive)
- RBPJ (recombination signal binding protein for immunoglobulin kappa J region)
- PDLIM5 (PDZ and LIM domain 5)
- RAB11FIP1 (RAB11 family interacting protein 1)
- MYO6 (myosin VI)
- PIAS1 (protein inhibitor of activated STAT 1)
- SMURF1 (SMAD specific E3 ubiquitin protein ligase 1)
- CLDN4 (claudin 4)
- WSB1 (WD repeat and SOCS box containing 1)
- RAB6A (RAB6A, member RAS oncogene family)
- EPS8 (EGFR pathway substrate 8, signaling adaptor)
- SEC22A (SEC22 homolog A, vesicle trafficking protein)
- RAB1A (RAB1A, member RAS oncogene family)
- ATOSA (atos homolog A)
- CXCL8 (C-X-C motif chemokine ligand 8)
- RCOR1 (REST corepressor 1)
- PNPLA8 (patatin like domain 8, phospholipase A2)
- BLZF1 (basic leucine zipper nuclear factor 1)
- ZFP36 (ZFP36 zinc finger CCCH-type)
- PICALM (phosphatidylinositol binding clathrin assembly protein)
- SEC24A (SEC24 homolog A, COPII component)
- PLS3 (plastin 3)
- GPCPD1 (glycerophosphocholine phosphodiesterase 1)
- NEK7 (NIMA related kinase 7)
- HMGCS1 (3-hydroxy-3-methylglutaryl-CoA synthase 1)
- USP3 (ubiquitin specific peptidase 3)
- AKAP13 (A-kinase anchoring protein 13)
- NPTN (neuroplastin)
- SEC23A (SEC23 homolog A, COPII component)
- RAB18 (RAB18, member RAS oncogene family)
- ARIH1 (ariadne RBR E3 ubiquitin protein ligase 1)
- TMEM165 (transmembrane protein 165)
- RC3H1 (ring finger and CCCH-type domains 1)
- FOXO3 (forkhead box O3)
- GLS2 (glutaminase 2)
- SCFD1 (sec1 family domain containing 1)
- JMJD1C (jumonji domain containing 1C)
- UGCG (UDP-glucose ceramide glucosyltransferase)
- BTAF1 (B-TFIID TATA-box binding protein associated factor 1)
- ZNF207 (zinc finger protein 207)
- EPB41L5 (erythrocyte membrane protein band 4.1 like 5)
- CHD1 (chromodomain helicase DNA binding protein 1)
- MSMO1 (methylsterol monooxygenase 1)
- OSBPL9 (oxysterol binding protein like 9)
- MON2 (MON2 regulator of endosome-to-Golgi trafficking)
- DAAM1 (dishevelled associated activator of morphogenesis 1)
- KDM2A (lysine demethylase 2A)
- ZNF292 (zinc finger protein 292)
- SRP54 (signal recognition particle 54)
- FBXL2 (F-box and leucine rich repeat protein 2)
- MYO5B (myosin VB)
- USP53 (ubiquitin specific peptidase 53)
- RLF (RLF zinc finger)
- GNA13 (G protein subunit alpha 13)
- INPP4B (inositol polyphosphate-4-phosphatase type II B)
- SEC31A (SEC31 homolog A, COPII component)
- PRKCI (protein kinase C iota)
- MINDY2 (MINDY lysine 48 deubiquitinase 2)
- LMO7 (LIM domain 7)
- PDPK1 (3-phosphoinositide dependent protein kinase 1)
- DUSP5 (dual specificity phosphatase 5)
- KIF13B (kinesin family member 13B)
- TRA2A (transformer 2 alpha homolog)
- UBE2D1 (ubiquitin conjugating enzyme E2 D1)
- IRF6 (interferon regulatory factor 6)
- KMT2E (lysine methyltransferase 2E (inactive))
- MEF2A (myocyte enhancer factor 2A)
- DHX15 (DEAH-box helicase 15)
- FAM162A (family with sequence similarity 162 member A)
- ITSN1 (intersectin 1)
- ARF4 (ARF GTPase 4)
- UBE2B (ubiquitin conjugating enzyme E2 B)
- NUP58 (nucleoporin 58)
- GSK3B (glycogen synthase kinase 3 beta)
- DHFR (dihydrofolate reductase)
- PRRC1 (proline rich coiled-coil 1)
- WIPF2 (WAS/WASL interacting protein family member 2)
- WASF2 (WASP family member 2)
- PELI1 (pellino E3 ubiquitin protein ligase 1)
